# CPC014 PHH 24H-s1018-10.0

Organism: Homo sapiens
Source: Enrichr library LINCS L1000 Chem Pert
Set type: genes differentially expressed after treatment with a drug or compound
Resource: https://clue.io/

Up-regulated or higher (42):
- ARL6IP4 (ARF like GTPase 6 interacting protein 4)
- ATP6V1D (ATPase H+ transporting V1 subunit D)
- BBS10 (Bardet-Biedl syndrome 10)
- C10orf95 (chromosome 10 open reading frame 95)
- CACTIN (cactin, spliceosome C complex subunit)
- CLINT1 (clathrin interactor 1)
- COCH (cochlin)
- CTDSP1 (CTD small phosphatase 1)
- CUL3 (cullin 3)
- DCT (dopachrome tautomerase)
- DICER1 (dicer 1, ribonuclease III)
- DPT (dermatopontin)
- DR1 (down-regulator of transcription 1)
- ERVMER34-1 (endogenous retrovirus group MER34 member 1, envelope)
- HAX1 (HCLS1 associated protein X-1)
- HUS1 (HUS1 checkpoint clamp component)
- ITGB5 (integrin subunit beta 5)
- ITGBL1 (integrin subunit beta like 1)
- KCNJ12 (potassium inwardly rectifying channel subfamily J member 12)
- LIPA (lipase A, lysosomal acid type)
- MVB12B (multivesicular body subunit 12B)
- NPC1 (NPC intracellular cholesterol transporter 1)
- NPRL3 (NPR3 like, GATOR1 complex subunit)
- NRP1 (neuropilin 1)
- PDE4DIP (phosphodiesterase 4D interacting protein)
- POLR1HASP (POLR1H antisense, pseudogene)
- PTPRC (protein tyrosine phosphatase receptor type C)
- TLR4 (toll like receptor 4)
- ULK2 (unc-51 like autophagy activating kinase 2)
- WDR26 (WD repeat domain 26)
- ZNF839 (zinc finger protein 839)
- ZNF84 (zinc finger protein 84)
- ZNF93 (zinc finger protein 93)
- ZNHIT1 (zinc finger HIT-type containing 1)
- ZNRF4 (zinc and ring finger 4)
- ZP2 (zona pellucida glycoprotein 2)
- ZPBP (zona pellucida binding protein)
- ZRSR2 (zinc finger CCCH-type, RNA binding motif and serine/arginine rich 2)
- ZSCAN12 (zinc finger and SCAN domain containing 12)
- ZSCAN16 (zinc finger and SCAN domain containing 16)
- ZYX (zyxin)
- ZZEF1 (zinc finger ZZ-type and EF-hand domain containing 1)

Down-regulated or lower (73):
- ABHD2 (abhydrolase domain containing 2, acylglycerol lipase)
- ADAMTS8 (ADAM metallopeptidase with thrombospondin type 1 motif 8)
- AKAP17A (A-kinase anchoring protein 17A)
- ALPG (alkaline phosphatase, germ cell)
- ANXA11 (annexin A11)
- APC2 (APC regulator of Wnt signaling pathway 2)
- APEH (acylaminoacyl-peptide hydrolase)
- APMAP (adipocyte plasma membrane associated protein)
- APOE (apolipoprotein E)
- APOL5 (apolipoprotein L5)
- ARHGEF7 (Rho guanine nucleotide exchange factor 7)
- ATP2B2 (ATPase plasma membrane Ca2+ transporting 2)
- AUP1 (AUP1 lipid droplet regulating VLDL assembly factor)
- BBS4 (Bardet-Biedl syndrome 4)
- BDH2 (3-hydroxybutyrate dehydrogenase 2)
- BECN1 (beclin 1)
- BMAL1 (basic helix-loop-helix ARNT like 1)
- CAPZB (capping actin protein of muscle Z-line subunit beta)
- CASP2 (caspase 2)
- CCDC15 (coiled-coil domain containing 15)
- CCHCR1 (coiled-coil alpha-helical rod protein 1)
- CD320 (CD320 molecule)
- CD3E (CD3 epsilon subunit of T-cell receptor complex)
- CD55 (CD55 molecule (Cromer blood group))
- CD7 (CD7 molecule)
- CD84 (CD84 molecule)
- CDC14B (cell division cycle 14B)
- CDC23 (cell division cycle 23)
- CETN3 (centrin 3)
- CGREF1 (cell growth regulator with EF-hand domain 1)
- CIAO3 (cytosolic iron-sulfur assembly component 3)
- COLGALT2 (collagen beta(1-O)galactosyltransferase 2)
- CORO1A (coronin 1A)
- CUL4A (cullin 4A)
- DHRS2 (dehydrogenase/reductase 2)
- DICER1 (dicer 1, ribonuclease III)
- DNAH17 (dynein axonemal heavy chain 17)
- DNAJC4 (DnaJ heat shock protein family (Hsp40) member C4)
- DOCK6 (dedicator of cytokinesis 6)
- DPYSL4 (dihydropyrimidinase like 4)
- EMC7 (ER membrane protein complex subunit 7)
- EMX1 (empty spiracles homeobox 1)
- ENPP1 (ectonucleotide pyrophosphatase/phosphodiesterase 1)
- GNG5 (G protein subunit gamma 5)
- H2AC11 (H2A clustered histone 11)
- HADHA (hydroxyacyl-CoA dehydrogenase trifunctional multienzyme complex subunit alpha)
- HLA-DRA (major histocompatibility complex, class II, DR alpha)
- IL6ST (interleukin 6 cytokine family signal transducer)
- JADE2 (jade family PHD finger 2)
- KIR3DX1 (killer cell immunoglobulin like receptor, three Ig domains X1 (pseudogene))
- LHCGR (luteinizing hormone/choriogonadotropin receptor)
- LINC01565 (long independently transcribed non-coding RNA 1565)
- LMF2 (lipase maturation factor 2)
- LRRC15 (leucine rich repeat containing 15)
- MAMLD1 (mastermind like domain containing 1)
- METRN (meteorin, glial cell differentiation regulator)
- MRPS16 (mitochondrial ribosomal protein S16)
- MTCL1 (microtubule crosslinking factor 1)
- NUP133 (nucleoporin 133)
- PIN1 (peptidylprolyl cis/trans isomerase, NIMA-interacting 1)
- PPP1R14B (protein phosphatase 1 regulatory inhibitor subunit 14B)
- PRB1 (proline rich protein BstNI subfamily 1)
- RAI14 (retinoic acid induced 14)
- RFC2 (replication factor C subunit 2)
- STAT5B (signal transducer and activator of transcription 5B)
- TICAM1 (TIR domain containing adaptor molecule 1)
- TMEM230 (transmembrane protein 230)
- TOX (thymocyte selection associated high mobility group box)
- ZDHHC6 (zDHHC palmitoyltransferase 6)
- ZNF329 (zinc finger protein 329)
- ZSCAN5A (zinc finger and SCAN domain containing 5A)
- ZSWIM1 (zinc finger SWIM-type containing 1)
- ZWILCH (zwilch kinetochore protein)
